PH-797804_LS 180
Homo sapiens, Harmonizome dataset Tahoe Therapeutics Tahoe 100M Perturbation Atlas

PH-797804 perturbation in LS 180 cell line (Tahoe Therapeutics)

Set type: drug perturbation
Association: gene-drug perturbation associations by differential expression of gene following drug perturbation
Measurement: gene expression by RNA-seq

Increased expression (100):
HSP90B1, SLC12A2, LMO7, FAT1, HSPA5, RPS12, NDRG1, EREG, CALR, CEMIP, NEBL, LGR4, HSP90AB1, PRELID2, GFPT1, DSPP, RPS3, ASPH, ATXN1, MACF1, SOX9, NFAT5, TTC3, RPL18, DSCAM,
H1-0, FAM13A, PDIA4, MED13, CEMIP2, GAREM1, RPS19, TMTC2, AFF1, CADPS, FHIP1A, EPS8, LDHA, FNDC3B, ATP2B1, KLF5, CLCN3, RPS2, TGFBR3, AKAP13, SEL1L, CDH17, MYL6, SPTBN1, MBNL2,
EIF1, ARL6IP1, BTBD9, ARL15, RPL37A, RPS18, PGK1, EIF4G2, ERRFI1, TMF1, PARD3B, ATP8B1, CTNNB1, RPL36, SERINC5, TGFBR2, MUC13, OGA, SSR1, DDIT4, AKAP9, HDLBP, RPL26, KCNK1, FTL,
UBE2H, ITGA2, TPD52, ERO1A, COG5, ISG15, PTBP3, LIMA1, JARID2, RNF145, CRIM1, MKNK2, GOLGA4, VEGFA, RNF43, SEC31A, LRBA, MCTP2, MAGI3, RPLP1, RPS17, ARHGAP26, PDIA6, P4HA1, DNAJC1

Decreased expression (100):
NPSR1, PTMA, MUC6, ACTG1, MUC5AC, TMSB10, GAPDH, VCL, IFIT2, CD55, NALF1, GPHN, RPL35A, RPS6, HSPD1, RPS23, RPL34, ANXA2, TFF3, GRIN2B, IER3, ALCAM, ZC3HAV1, HSP90AA1, TFF1,
EGR1, RPL8, FOSL1, WDR43, RPS29, PIGR, LAMA4, HMGB1, MUC5B, RPS11, POTEF, MUC17, CALB1, DEK, CCND1, SCD, HMGA1, PABPC1, GCC2, KPNB1, S100A6, GREB1L, IMMP2L, EIF5B, ONECUT3,
ATP5F1B, LOC102724023, ACTN4, LSAMP, TUBB4B, SLC35F3, MDM2, PA2G4, SOX4, FAF1, TPT1, F3, BCAT1, TPM4, CHCHD2, YWHAE, RPS15, S100A10, RNF217, FERMT1, FUS, MYL12B, HNRNPAB, ITGB4, RPL38,
MAML2, KLK10, ANTXR2, FLNB, YWHAB, THSD4, PSMD14, PHLDB2, FDPS, NAA15, PPP4R3A, TIPARP, PPIB, PSMD1, TIGAR, IFIH1, MYH14, PITPNC1, HNRNPD, MUC2, RAB7A, RLF, MTHFD1L, GTPBP4, INSIG1
